Organism: Homo sapiens
Source: Enrichr library LINCS L1000 CRISPR KO Consensus Sigs
Set type: genes differentially expressed after knockdown, knockout, mutation or overexpression of the named gene
Resource: https://maayanlab.cloud/sigcom-lincs/#/Download

Up-regulated or higher (245):
KRT20, SLC38A1, SLC35E2B, SLIT3, RAP1GAP2, ADAMTS1, HMOX1, ADAR, HGS, CEBPZ, TBC1D16, MYCN, MMD, NCK2, RRAGC, CPT1A, BTG2, DOCK9, CCN3, ESM1, INHBA, TBX3, NBPF10, TRIB3, AKR1C3,
CLGN, PFKP, CTPS1, MMP3, KLHL24, PRPF8, SETD5, BCL2L1, ITPKB, GREM1, CAMKK2, IGF2R, CUX1, XPC, UBE2Q1, INPP5A, YTHDF1, CLCN7, EXT1, S100P, RBP4, CEACAM6, TFRC, ESF1, SPSB3,
STX3, HERC6, GOLGA8A, TNFRSF17, NAXD, CHAC1, CTSA, CXCL5, MGAM, SI, CRISP3, NPDC1, ADIRF, TENT5A, XYLT1, FZD5, TM4SF20, RUBCN, AMDHD2, ALDOB, PHIP, GPR143, ISG15, AP5Z1, ITSN2,
NFE2L1, PILRB, MT1M, IPO13, NOP56, DHRS2, SCGB1D2, PRTN3, SLC25A6, WDR45, ZNF423, ZNF302, PLA2G4A, SLC6A8, STK26, TPSAB1, DNM1L, SLC1A1, MAGEB2, EIF3A, CNIH4, PRRC2C, MAGEA3, RUNX3, CRK,
SLC3A1, MAP7, PRKACB, DDX39A, HERC2, BRD4, PLEKHM1, SNCA, JAK1, MAGEA12, ARHGEF18, HOXC10, SLC7A7, DEFA4, COMP, MAP3K11, SCGB2A2, KLHL21, CXADR, GNG11, ZNF395, PPFIA1, HIP1R, SLC26A2, BMP2,
EGR1, RGS13, ANGPT2, ANPEP, SLC39A14, GNA11, MLXIP, AKAP8, NVL, HERC5, ELANE, CDC34, MAPKBP1, MX1, ORC1, ACE2, GPNMB, GAPDH, S100A12, GTF3C2, BRD2, MGRN1, ZSWIM8, NSFL1C, MAGEA6,
MPRIP, USP36, TATDN2, SPINK1, PPP1R16B, YY1AP1, PIEZO1, ARNT2, PPARG, SMAD7, RBM34, ZC3HAV1, GAS6, RFTN1, GULP1, ASS1, FABP6, RETREG2, MID1, ASAP2, MICAL2, APOD, PKD2, TKTL1, SAFB2,
CDKN1A, CCT3, CRYM, CEACAM8, MRPS16, TPP2, CD44, CHGB, FAM117A, GALNT14, HOXC6, SERPINE2, CD9, TPP1, TXNRD1, IFIH1, EIF3B, DGKZ, SBF1, QPCT, NARF, ATF7IP, ZNF281, VPS37B, CRISP2,
INSR, DNAJC6, SERPINI1, DNMT3A, PLAAT1, BCAP31, QPRT, HTATIP2, TAP1, MINK1, BICD2, NPIPA1, CTNS, MYO1D, MAGEA1, CTSV, CD2AP, AKAP12, LRP5, OFD1, IRF7, CDR2, SPOCK1, RELB, CEP350,
FAM50A, IL13RA2, CYFIP2, TPTE, TPSB2, POLG2, CIAO3, TFPI2, PARP6, BCR, CD40, WASF1, CCDC86, PRAME, RPS26, PAX5, SLCO3A1, UBA1, TXLNA, AP3D1

Down-regulated or lower (244):
PEX2, PEG3, TMEM231, MARCKSL1, RTN1, DHCR7, OSTF1, ME2, NREP, COL5A1, HEY1, DEFB1, CASP1, TCTN2, NIPSNAP2, TSPAN31, KCTD12, DAZAP2, KRT5, PLGRKT, CLINT1, C3, NUDT21, PFN2, CFH,
SYNGR3, ELF3, PITX1, CASP8, LSM5, FXYD3, SUCLG2, TNNT1, SCD5, DNASE1L3, IGFBP1, FXYD1, BPIFA1, TPPP3, MDFIC, RBP1, THYN1, ASH2L, TMEM100, TSPAN8, CSF1R, TNFSF10, TSPAN7, CCR5, PALMD,
STK38L, ABCA8, ITIH2, PCLAF, GPR65, SELENBP1, NR2F2, ERLIN2, GPR183, PRMT1, DCN, LYZ, HOXA5, TFF3, EFEMP1, CHEK2, HIGD1A, PLAC8, CASP2, DMD, SLA, MTMR11, GSTA4, RPS4Y1, COL5A2,
ACAT2, TMEM176A, TMEM176B, JAKMIP2, TF, CH25H, PCYOX1L, LY86, SERPINB1, CES1, CP, SSR3, COL3A1, MYBPC1, CX3CR1, TMEM45A, FCGR2A, RBKS, CFI, NUTF2, HNMT, MSMO1, FGF1, ARHGEF6, SERPINB3,
CRLF1, STEAP3, AGT, RARRES1, ANXA1, ATP10B, MS4A6A, CHL1, BMPR1A, CRABP1, F3, SERPINA1, MUC5B, MUC5AC, MXRA8, SCGB1A1, SELENOP, POLE2, DOK5, CDO1, SLC4A4, ID4, SELL, ADAM19, ADH1C,
AKR1B10, MAP2K6, SORD, COPS4, MB, ELOVL2, PDLIM5, AK1, LAPTM5, GSAP, CD53, CDH6, IKBKE, HACD3, NAMPT, NDRG2, PIGR, ADAM28, SLC25A37, PLS3, ALDH1A1, ACTB, PLEKHB1, HLA-DQA1, SERPINF1,
TRAPPC3, ASPH, LRRC17, PHLDA1, GABRP, PUF60, CYP2A6, SNRNP25, KRT23, DMAC2L, CDH1, GNG3, FMO2, GIMAP4, GIMAP5, WFDC2, CD300A, FABP7, CETN2, TSPAN6, AIF1, RNASE6, FCGR2B, TGFBI, GPX2,
TCN1, HBB, CYBB, GTF2I, DPYSL3, NRIP3, SRPX2, GASK1B, TACSTD2, TM9SF3, C1S, TNNC1, OLFML3, DCXR, ALDH3A1, APOC2, CRIP2, EIF5A, CDC42EP4, PLAUR, ANOS1, SAA4, GPX3, KIF5C, P2RY14,
RELN, RBBP4, CKLF, DCPS, CYP1A2, LPAR6, C1QA, COMMD10, ANXA6, TMEM14B, RNASET2, EFNA5, GLUL, KRT15, HNRNPL, CTSH, CREB3L1, RTN2, IDH2, HAMP, CFDP1, TMEM14A, EIF1AY, LST1, CTNNB1,
CXCL12, SLC17A6, TFPI, SPARC, CLEC7A, RGS1, PADI2, GNAS, NDFIP1, ALOX5, SOX9, PTPRN2, IL2RB, A2M, KDM5D, ARL3, SYBU, GLO1, FCGBP

Set: YY1
